Organism: Homo sapiens
Source: Harmonizome dataset LINCS L1000 CMAP Signatures of Differentially Expressed Genes for Small Molecules
Set type: small molecule perturbation
Association: gene-small molecule associations by differential expression of gene following small molecule perturbation
Measurement: gene expression by L1000 assay

Increased expression (140):
DDIT3, COMP, SLC1A4, INHBB, RIOK3, DNAJB9, ZIC1, CEBPG, PPP1R15A, GARS1, MCL1, EPHX1, ADGRG2, GADD45A, SRI, NUPR1, NUCB2, S100P, GLRX, IGFBP3, TAC1, CD47, MID1IP1, RNASE1, AQP3,
SCRG1, TES, KDM6A, DUSP5, MPZL2, HSPA13, PSAP, SOX9, PLPP3, CPA3, UPP1, EPAS1, TUFT1, H2BC21, P3H2, SIK1, PAM, CAPN2, PSAT1, ACVR1, VEGFA, ID1, PRUNE2, PIK3R3, 1060P11.3,
MECOM, PMAIP1, TSKU, TXNRD1, MIR22HG, TRIM2, NR4A2, GRB10, ICAM1, TRIB1, AUTS2, CHAC1, CD55, SH3YL1, INAVA, CKAP4, SERINC5, RND3, ANKRD10, ARL4C, IFRD1, MAPKAPK5, JAG1, LARP6, MAFF,
HBEGF, LCN2, ATF4, MTSS1, QPCT, ASNS, SNHG32, UFM1, ATF3, PTPRE, TSPAN12, ELANE, RGCC, AMIGO2, S100A8, CHI3L1, TMEM45A, ANXA1, BTG1, RHOB, GADD45B, HSPA6, IGFBP6, DUSP4, IER5,
HES1, ETS2, LAMP3, DRAM1, ITGA4, TGIF1, HBB, FNDC3B, F13A1, SAT1, CLU, EFNA1, ZFP36, TMEM87A, SDC1, CSTA, HERPUD1, FOSL1, TIPARP, EIF1, NDRG1, HMOX1, NFKBIA, ADAM9, CSGALNACT1,
LAMB3, KLF5, ZFAND5, SRGN, NPTX2, RPS6KA2, TRIM16, CD93, RNF19B, GFPT1, SLC7A11, CTSL, TGFA, IDH1, STC2

Decreased expression (113):
- ADH1B (alcohol dehydrogenase 1B (class I), beta polypeptide)
- AKR7A2 (aldo-keto reductase family 7 member A2)
- AKR7A3 (aldo-keto reductase family 7 member A3)
- AKT1 (AKT serine/threonine kinase 1)
- APOBEC3B (apolipoprotein B mRNA editing enzyme catalytic subunit 3B)
- ASF1B (anti-silencing function 1B histone chaperone)
- ASPM (assembly factor for spindle microtubules)
- BAG3 (BAG cochaperone 3)
- BDH1 (3-hydroxybutyrate dehydrogenase 1)
- BIRC5 (baculoviral IAP repeat containing 5)
- BRCA1 (BRCA1 DNA repair associated)
- CCNA2 (cyclin A2)
- CCNB1 (cyclin B1)
- CDC25A (cell division cycle 25A)
- CDC42 (cell division cycle 42)
- CDC45 (cell division cycle 45)
- CDK1 (cyclin dependent kinase 1)
- CENPM (centromere protein M)
- CEP55 (centrosomal protein 55)
- CHRDL1 (chordin like 1)
- CILP (cartilage intermediate layer protein)
- CXCL12 (C-X-C motif chemokine ligand 12)
- DCXR (dicarbonyl and L-xylulose reductase)
- DHFR (dihydrofolate reductase)
- DHRS2 (dehydrogenase/reductase 2)
- DLGAP5 (DLG associated protein 5)
- DSCC1 (DNA replication and sister chromatid cohesion 1)
- DTL (denticleless E3 ubiquitin protein ligase adapter)
- DUT (deoxyuridine triphosphatase)
- EIF5A (eukaryotic translation initiation factor 5A)
- ERBB2 (erb-b2 receptor tyrosine kinase 2)
- EVL (Enah/Vasp-like)
- FANCI (FA complementation group I)
- FASN (fatty acid synthase)
- FEN1 (flap structure-specific endonuclease 1)
- FHL1 (four and a half LIM domains 1)
- GINS2 (GINS complex subunit 2)
- GNAS (GNAS complex locus)
- GSTM3 (glutathione S-transferase mu 3)
- GTSE1 (G2 and S-phase expressed 1)
- H4C3 (H4 clustered histone 3)
- HELLS (helicase, lymphoid specific)
- HMG20B (high mobility group 20B)
- HMMR (hyaluronan mediated motility receptor)
- IGHM (immunoglobulin heavy constant mu)
- ISOC1 (isochorismatase domain containing 1)
- KIF20A (kinesin family member 20A)
- LSS (lanosterol synthase)
- MAD2L1 (mitotic arrest deficient 2 like 1)
- MAGEA12 (MAGE family member A12)
- MAGEA3 (MAGE family member A3)
- MAGEA6 (MAGE family member A6)
- MCM10 (minichromosome maintenance 10 replication initiation factor)
- MCM2 (minichromosome maintenance complex component 2)
- MCM5 (minichromosome maintenance complex component 5)
- MCOLN1 (mucolipin TRP cation channel 1)
- MKI67 (marker of proliferation Ki-67)
- MT1E (metallothionein 1E)
- MT1F (metallothionein 1F)
- MT1G (metallothionein 1G)
- MT1H (metallothionein 1H)
- MT1HL1 (metallothionein 1H like 1)
- MT1X (metallothionein 1X)
- MT2A (metallothionein 2A)
- MYBL2 (MYB proto-oncogene like 2)
- NAT1 (N-acetyltransferase 1)
- NCAPD3 (non-SMC condensin II complex subunit D3)
- NCAPG (non-SMC condensin I complex subunit G)
- NCAPH (non-SMC condensin I complex subunit H)
- NR2F1 (nuclear receptor subfamily 2 group F member 1)
- PCLAF (PCNA clamp associated factor)
- PCNA (proliferating cell nuclear antigen)
- PFKL (phosphofructokinase, liver type)
- PIK3R1 (phosphoinositide-3-kinase regulatory subunit 1)
- PLEKHJ1 (pleckstrin homology domain containing J1)
- POLA2 (DNA polymerase alpha 2, accessory subunit)
- POLD1 (DNA polymerase delta 1, catalytic subunit)
- POLE2 (DNA polymerase epsilon 2, accessory subunit)
- PPIF (peptidylprolyl isomerase F)
- PRC1 (protein regulator of cytokinesis 1)
- PRKCD (protein kinase C delta)
- QDPR (quinoid dihydropteridine reductase)
- RAD51 (RAD51 recombinase)
- RAD51AP1 (RAD51 associated protein 1)
- RFC3 (replication factor C subunit 3)
- RFC5 (replication factor C subunit 5)
- RGS4 (regulator of G protein signaling 4)
- RRM2 (ribonucleotide reductase regulatory subunit M2)
- SCGB2A2 (secretoglobin family 2A member 2)
- SFRP1 (secreted frizzled related protein 1)
- SHCBP1 (SHC binding and spindle associated 1)
- SLC19A1 (solute carrier family 19 member 1)
- SLC1A1 (solute carrier family 1 member 1)
- SLC25A1 (solute carrier family 25 member 1)
- SNRNP25 (small nuclear ribonucleoprotein U11/U12 subunit 25)
- SPDEF (SAM pointed domain containing ETS transcription factor)
- SRC (SRC proto-oncogene, non-receptor tyrosine kinase)
- SRSF6 (serine and arginine rich splicing factor 6)
- STMN1 (stathmin 1)
- SUV39H1 (SUV39H1 histone lysine methyltransferase)
- TFAP2B (transcription factor AP-2 beta)
- TFF1 (trefoil factor 1)
- TK1 (thymidine kinase 1)
- TRIP13 (thyroid hormone receptor interactor 13)
- TSPYL5 (TSPY like 5)
- TTK (TTK protein kinase)
- TUBA1A (tubulin alpha 1a)
- TUBB (tubulin beta class I)
- TYMS (thymidylate synthetase)
- UBE2C (ubiquitin conjugating enzyme E2 C)
- VCAN (versican)
- VRK1 (VRK serine/threonine kinase 1)
- ZWINT (ZW10 interacting kinetochore protein)

Set: BRD-K89930444_-666_MCF7_24.0_h_10.0_um
